Organism: Homo sapiens
Source: Harmonizome dataset Carcinogenome Chemical Perturbation Carcinogenicity Signatures
Set type: small molecule perturbation
Association: gene-small molecule perturbation associations by differential expression of gene following small molecule perturbation
Measurement: gene expression by L1000 assay

Increased expression (10):
AGL, SPAG4, TIAM1, MCUR1, VPS28, RRS1, TRAM2, MGST2, TPD52L2, EVL

Decreased expression (17):
- RPIA (ribose 5-phosphate isomerase A)
- DIPK1A (divergent protein kinase domain 1A)
- BASP1 (brain abundant membrane attached signal protein 1)
- HMG20B (high mobility group 20B)
- CCNB1 (cyclin B1)
- SLC35F2 (solute carrier family 35 member F2)
- GDF15 (growth differentiation factor 15)
- CRK (CRK proto-oncogene, adaptor protein)
- SNCA (synuclein alpha)
- PSIP1 (PC4 and SRSF1 interacting protein 1)
- PFN1 (profilin 1)
- THAP11 (THAP domain containing 11)
- PTPRK (protein tyrosine phosphatase receptor type K)
- SH3GL1 (SH3 domain containing GRB2 like 1, endophilin A2)
- COPS7A (COP9 signalosome subunit 7A)
- SLC12A8 (solute carrier family 12 member 8)
- PIP5K1C (phosphatidylinositol-4-phosphate 5-kinase type 1 gamma)

Gene list: CRCGN017_MCF10A.TP53.M_24H:N05
3,3'-dimethylbenzidine.2hcl 32.93 um perturbation at 24 h in MCF10A.TP53.M (Carcinogenome)
